Organism: Homo sapiens
Source: Harmonizome dataset DeepCoverMOA Drug Mechanisms of Action
Set type: drug perturbation
Association: gene-small molecule associations by differential expression of gene following small molecule perturbation
Measurement: protein expression by mass spectrometry

High expression (100):
ZG16B, MYH13, UNC93B1, S100A14, CLIC3, SBSN, AZGP1, PIP, FBXL6, LIFR, BRWD1, ICAM5, ESCO2, ERVMER34-1, SNX13, SYTL2, RAD52, RNF146, ZNF362, FBF1, ARID5B, DNAH12, NDOR1, KLHL22, OTX1,
ASIC1, MSX1, JMJD8, SNAPC3, CELSR1, CBARP, ADCK1, CCNB1, MAPK8IP3, PABPN1, HPS4, NAPEPLD, KLHL42, SYTL1, TRPT1, ENC1, MFHAS1, PCYOX1L, TP73, PUM2, KLF3, SETD6, MINDY2, PNKP, HSP90AB4P,
RNF139, OSBPL7, MIB2, CCNT1, RAD18, DNAH1, GMIP, PRMT2, MAML1, AGAP1, GPR179, XRCC5, CENPP, ZNF440, IRF3, ANKRD44, NUDT6, TRIB1, CDK9, DPYD, DIP2C, CDKN1A, NEIL1, HSPA8, YBEY,
ADCK5, TNS2, GPATCH2L, ZNHIT6, MUTYH, FBXL8, ABCC9, TP53, RAPGEF5, NR4A2, PCLAF, ADCY6, PKLR, KDM4D, SIMC1, FSIP2, TMEM67, PIP5K1A, DNM1, SHANK2, CFAP97, IRF5, DDB2, NECTIN3, EGR1

Low expression (99):
CD55, CKS2, COMMD6, PPIE, PPP4R4, MT2A, ABTB3, SNX33, COX19, NRP1, GORASP1, CDPF1, STC2, PTTG1IP, SNRPC, ABHD3, MT1F, PGPEP1, ARL4A, MKRN4P, CTIF, FBXW4, TAF10, NRBF2, ACTBL2,
SF1, FAM107B, UPP1, DERPC, ENO1, CMC4, ZXDC, KLK6, C18orf32, FUBP1, DKK1, VAMP8, SYNE3, SDC1, TIMP3, TMEM62, ZNF689, SRD5A3, MT1E, CHCHD2P9, FTL, PKHD1L1, SLC35A3, SLC2A13, SERPINE1,
COA4, OSTF1, SRSF9, TNFRSF12A, PYGO2, C1orf52, DISP1, RGL2, TFPI, MT1X, ETS2, IFRD1, ZYX, PEBP1, STMN1, FGB, SIRT2, DSE, FZD7, JPT2, POLR1H, FAR2, CCPG1, MT1L, LAMC2,
PTBP2, CFAP418, MAP2, WIPI1, DST, SLC12A5, TWSG1, WTAP, RTL8C, GGT2P, C2orf42, TNFRSF6B, NR2C1, TPM4, SQLE, GLTP, ART5, ENOX2, GCH1, ASNS, CLCN3, BCL10, HHEX, MTSS2

Set: Veliparib
Link: https://pubchem.ncbi.nlm.nih.gov/compound/11842604
